Gene set: Cloxacillin (sodium)_SW 1271
Species: Homo sapiens
Database: Harmonizome dataset Tahoe Therapeutics Tahoe 100M Perturbation Atlas
Description: Cloxacillin (sodium) perturbation in SW 1271 cell line (Tahoe Therapeutics)
Set type: drug perturbation
Association: gene-drug perturbation associations by differential expression of gene following drug perturbation
Measurement: gene expression by RNA-seq

Increased expression (100):
- FNDC3B (fibronectin type III domain containing 3B)
- AKAP12 (A-kinase anchoring protein 12)
- BIRC3 (baculoviral IAP repeat containing 3)
- CAPRIN2 (caprin family member 2)
- FMNL2 (formin like 2)
- RIGI (RNA sensor RIG-I)
- ESYT2 (extended synaptotagmin 2)
- HIVEP2 (HIVEP zinc finger 2)
- KTN1 (kinectin 1)
- UACA (uveal autoantigen with coiled-coil domains and ankyrin repeats)
- MSN (moesin)
- YAP1 (Yes1 associated transcriptional regulator)
- ZC3HAV1 (zinc finger CCCH-type containing, antiviral 1)
- BASP1 (brain abundant membrane attached signal protein 1)
- RBM39 (RNA binding motif protein 39)
- FNIP1 (folliculin interacting protein 1)
- YBX3 (Y-box binding protein 3)
- ERO1A (endoplasmic reticulum oxidoreductase 1 alpha)
- PLOD2 (procollagen-lysine,2-oxoglutarate 5-dioxygenase 2)
- ARIH1 (ariadne RBR E3 ubiquitin protein ligase 1)
- ERBIN (erbb2 interacting protein)
- POLR2A (RNA polymerase II subunit A)
- SAMD4A (sterile alpha motif domain containing 4A)
- HSP90AB1 (heat shock protein 90 alpha family class B member 1)
- SLC2A3 (solute carrier family 2 member 3)
- FN1 (fibronectin 1)
- MAP4K4 (mitogen-activated protein kinase kinase kinase kinase 4)
- ITGA2 (integrin subunit alpha 2)
- HSP90B1 (heat shock protein 90 beta family member 1)
- GLS2 (glutaminase 2)
- PKM (pyruvate kinase M1/2)
- IFIT2 (interferon induced protein with tetratricopeptide repeats 2)
- MYH9 (myosin heavy chain 9)
- ASAP1 (ArfGAP with SH3 domain, ankyrin repeat and PH domain 1)
- APLP2 (amyloid beta precursor like protein 2)
- SETD5 (SET domain containing 5)
- RSRC2 (arginine and serine rich coiled-coil 2)
- RBM25 (RNA binding motif protein 25)
- MARK3 (microtubule affinity regulating kinase 3)
- EFNA5 (ephrin A5)
- TAF1D (TATA-box binding protein associated factor, RNA polymerase I subunit D)
- OGA (O-GlcNAcase)
- P4HA1 (prolyl 4-hydroxylase subunit alpha 1)
- DSCAM (DS cell adhesion molecule)
- WNK1 (WNK lysine deficient protein kinase 1)
- CHD1 (chromodomain helicase DNA binding protein 1)
- PBX3 (PBX homeobox 3)
- ELL2 (elongation factor for RNA polymerase II 2)
- IGFBP3 (insulin like growth factor binding protein 3)
- ACTN1 (actinin alpha 1)
- TSC22D2 (TSC22 domain family member 2)
- PCBP2 (poly(rC) binding protein 2)
- ATP13A3 (ATPase 13A3)
- NR3C1 (nuclear receptor subfamily 3 group C member 1)
- OXSR1 (oxidative stress responsive kinase 1)
- GIGYF2 (GRB10 interacting GYF protein 2)
- CEMIP2 (cell migration inducing hyaluronidase 2)
- DERA (deoxyribose-phosphate aldolase)
- MYO9B (myosin IXB)
- BRD4 (bromodomain containing 4)
- ANKIB1 (ankyrin repeat and IBR domain containing 1)
- ERC2 (ELKS/RAB6-interacting/CAST family member 2)
- HILPDA (hypoxia inducible lipid droplet associated)
- PTK2 (protein tyrosine kinase 2)
- DGKD (diacylglycerol kinase delta)
- RTN4 (reticulon 4)
- PPP1R15A (protein phosphatase 1 regulatory subunit 15A)
- FAM13A (family with sequence similarity 13 member A)
- REV3L (REV3 like, DNA directed polymerase zeta catalytic subunit)
- DTNA (dystrobrevin alpha)
- WAC (WW domain containing adaptor with coiled-coil)
- ANXA1 (annexin A1)
- IQGAP1 (IQ motif containing GTPase activating protein 1)
- ATP2B1 (ATPase plasma membrane Ca2+ transporting 1)
- BOD1L1 (biorientation of chromosomes in cell division 1 like 1)
- PAWR (pro-apoptotic WT1 regulator)
- MTREX (Mtr4 exosome RNA helicase)
- SEPTIN2 (septin 2)
- SVIL (supervillin)
- ADAM17 (ADAM metallopeptidase domain 17)
- RNF145 (ring finger protein 145)
- XRCC5 (X-ray repair cross complementing 5)
- AHCTF1 (AT-hook containing transcription factor 1)
- TPR (translocated promoter region, nuclear basket protein)
- TENT2 (terminal nucleotidyltransferase 2)
- AFF4 (ALF transcription elongation factor 4)
- JMJD1C (jumonji domain containing 1C)
- DYNC2I1 (dynein 2 intermediate chain 1)
- ETS1 (ETS proto-oncogene 1, transcription factor)
- OGT (O-linked N-acetylglucosamine (GlcNAc) transferase)
- TNFAIP3 (TNF alpha induced protein 3)
- STK24 (serine/threonine kinase 24)
- ASAP2 (ArfGAP with SH3 domain, ankyrin repeat and PH domain 2)
- SLC4A7 (solute carrier family 4 member 7)
- SCAF11 (SR-related CTD associated factor 11)
- LOC102724023 (glutamine amidotransferase class 1 domain containing 3B)
- SKIL (SKI like proto-oncogene)
- NPTN (neuroplastin)
- IGF2BP2 (insulin like growth factor 2 mRNA binding protein 2)
- ZCCHC7 (zinc finger CCHC-type containing 7)

Decreased expression (100):
- GAPDH (glyceraldehyde-3-phosphate dehydrogenase)
- TPT1 (tumor protein, translationally-controlled 1)
- TMSB10 (thymosin beta 10)
- LDHA (lactate dehydrogenase A)
- VIM (vimentin)
- HMGA2 (high mobility group AT-hook 2)
- HSPA5 (heat shock protein family A (Hsp70) member 5)
- LOC112694756 (uncharaterized LOC112694756)
- SMYD3 (SET and MYND domain containing 3)
- INTS6 (integrator complex subunit 6)
- OSMR (oncostatin M receptor)
- ZBTB20 (zinc finger and BTB domain containing 20)
- VCL (vinculin)
- APOLD1 (apolipoprotein L domain containing 1)
- FMN1 (formin 1)
- RNF213 (ring finger protein 213)
- MTHFD1L (methylenetetrahydrofolate dehydrogenase (NADP+ dependent) 1 like)
- PCNX4 (pecanex 4)
- PHF3 (PHD finger protein 3)
- LRCH3 (leucine rich repeats and calponin homology domain containing 3)
- ERCC6L2 (ERCC excision repair 6 like 2)
- ARL6IP1 (ARL6 interacting reticulophagy regulator 1)
- ATM (ATM serine/threonine kinase)
- TUBB4B (tubulin beta 4B class IVb)
- DENND1A (DENN domain containing 1A)
- TOP2A (DNA topoisomerase II alpha)
- ACER3 (alkaline ceramidase 3)
- TPI1 (triosephosphate isomerase 1)
- GBE1 (1,4-alpha-glucan branching enzyme 1)
- RDX (radixin)
- YWHAB (tyrosine 3-monooxygenase/tryptophan 5-monooxygenase activation protein beta)
- TVP23C-CDRT4 (TVP23C-CDRT4 readthrough)
- ITGA3 (integrin subunit alpha 3)
- UGGT2 (UDP-glucose glycoprotein glucosyltransferase 2)
- HSP90AA1 (heat shock protein 90 alpha family class A member 1)
- TAOK1 (TAO kinase 1)
- VDAC1 (voltage dependent anion channel 1)
- TPM4 (tropomyosin 4)
- SLC35F3 (solute carrier family 35 member F3)
- ATG7 (autophagy related 7)
- ARHGAP5 (Rho GTPase activating protein 5)
- ERRFI1 (ERBB receptor feedback inhibitor 1)
- PRR16 (proline rich 16)
- TM4SF1 (transmembrane 4 L six family member 1)
- PCED1B (PC-esterase domain containing 1B)
- KPNB1 (karyopherin subunit beta 1)
- LPP (LIM domain containing preferred translocation partner in lipoma)
- CBL (Cbl proto-oncogene)
- C6orf62 (chromosome 6 open reading frame 62)
- IMMP2L (inner mitochondrial membrane peptidase subunit 2)
- CDCP1 (CUB domain containing protein 1)
- RPL23 (ribosomal protein L23)
- UBB (ubiquitin B)
- TCF12 (transcription factor 12)
- CCDC138 (coiled-coil domain containing 138)
- UBE2E2 (ubiquitin conjugating enzyme E2 E2)
- RPL35A (ribosomal protein L35a)
- SERPINB6 (serpin family B member 6)
- DPYD (dihydropyrimidine dehydrogenase)
- IARS1 (isoleucyl-tRNA synthetase 1)
- RPL26 (ribosomal protein L26)
- LRRC23 (leucine rich repeat containing 23)
- MBNL1 (muscleblind like splicing regulator 1)
- RPL9 (ribosomal protein L9)
- SPDYA (speedy/RINGO cell cycle regulator family member A)
- COA1 (cytochrome c oxidase assembly factor 1)
- MAP3K20 (mitogen-activated protein kinase kinase kinase 20)
- DNAAF9 (dynein axonemal assembly factor 9)
- AHNAK (AHNAK nucleoprotein)
- SRGAP1 (SLIT-ROBO Rho GTPase activating protein 1)
- RPS19 (ribosomal protein S19)
- RPS21 (ribosomal protein S21)
- EVI5 (ecotropic viral integration site 5)
- AHNAK2 (AHNAK nucleoprotein 2)
- NR6A1 (nuclear receptor subfamily 6 group A member 1)
- POFUT4 (protein O-fucosyltransferase 4)
- STXBP1 (syntaxin binding protein 1)
- ARPC2 (actin related protein 2/3 complex subunit 2)
- FBXW11 (F-box and WD repeat domain containing 11)
- RPS13 (ribosomal protein S13)
- TNRC18 (trinucleotide repeat containing 18)
- RPL36AL (ribosomal protein L36a like)
- IFITM3 (interferon induced transmembrane protein 3)
- ATL3 (atlastin GTPase 3)
- PAPOLA (poly(A) polymerase alpha)
- SCAPER (S-phase cyclin A associated protein in the ER)
- SMC4 (structural maintenance of chromosomes 4)
- NCOA1 (nuclear receptor coactivator 1)
- PTPRS (protein tyrosine phosphatase receptor type S)
- MBD5 (methyl-CpG binding domain protein 5)
- RPS25 (ribosomal protein S25)
- PPP1R10 (protein phosphatase 1 regulatory subunit 10)
- ZNF609 (zinc finger protein 609)
- ARF1 (ARF GTPase 1)
- TSC1 (TSC complex subunit 1)
- DOCK3 (dedicator of cytokinesis 3)
- DYNC1LI2 (dynein cytoplasmic 1 light intermediate chain 2)
- AEBP2 (AE binding protein 2)
- PURA (purine rich element binding protein A)
- CD55 (CD55 molecule (Cromer blood group))
